# USP34

Organism: Homo sapiens
Source: Harmonizome dataset CM4AI KOLF21J CRISPRi Gene Perturbation Atlas
Set type: gene perturbation
Association: gene-gene perturbation associations by differential expression of gene A following perturbation of gene B
Measurement: gene expression by RNA-seq

ubiquitin specific peptidase 34.  (NCBI Entrez Gene Database, 9736)

Increased expression (215):
GJA3 ROBO4 IGFL4 CELF3 TMEM176B MAGEA4 CELA3B PON1 TM4SF4 HES3 FAM167A SLC6A2 FOXQ1 UPK3A CFAP74 CD96 NFE2L1 MYBPHL RASL10A LRRD1 CHADL NPSR1 OR52E8 OTUD6A KCNU1
SLC22A6 AARS2 DDX53 LEP FGF9 CCDC87 TPRX1 FAM81B SP6 VCX ABCG5 KHDC3L KCNE1 WNT8B FAM216B ATOH1 TAS2R10 SLC39A12 LGALS2 TPH1 GJA9 CIMIP2B ARMH2 H2BC1 RAG2
MCHR2 MYH6 TAF9B RSPH4A ADRB1 SPATA22 IHO1 GLYATL1B SPATA31H1 FAM240C FAM240A AGA-DT CTXND1 H4C14 H3-7 CIBAR2 EZHIP GPR37L1 IMPG2 VSIG8 MYH13 THPO MAGEB2 C5orf58 TLE6
ARL5C MAP1LC3C MTNR1B PRKAG3 HSPB6 RUNX3 TBX10 DYNLRB2 CSAG3 DLK1 IL16 GDF7 LRRC71 TAS1R1 CACNG2 TPBGL PLEKHS1 KCNA6 HSD17B13 NOX3 WFDC6 NPFFR1 NIPAL4 SLC6A13 NPBWR1
OR56A4 MR1 GNG8 CPO PHOSPHO1 C22orf42 STAB1 NGB SLC25A52 KCNK7 SLC12A4 APOC2 C2CD4D PRTN3 CISH LYPD5 NKX6-2 ERVV-2 ESPNL OTP GBX1 SPHKAP GDPD3 CCL17 KCNN4
VWA7 TEKT1 RNF225 HLA-DQA1 TPPP3 NT5DC4 SMPD3 RORC IL17B PIK3R6 MMP13 LKAAEAR1 NLRP8 SERPINC1 CLNK PASD1 PATE1 PATE2 SOX30 GCM2 EPO AHSG PRR15L DBX2 ANKRD13C
NFE2 PRSS54 PSD2 GREM1 TEX38 MMP10 CCDC177 FIZ1 ECHDC3 LOXHD1 RFWD3 IGSF10 EXD1 GFOD1 HSF1 CCNA2 LITAF COLQ TIMM23 HSPA13 VPS28 PFDN2 ADGRD1 STAB2 MKNK1
AHCY SMC6 DYDC1 SACK1G NFIX ALMS1 DDX18 HEXA NEB LHX4 PITPNC1 DIAPH1 C1GALT1 KREMEN1 UBR2 MYO16 COL14A1 BRIX1 PLAAT3 SOHLH2 CMSS1 NIPAL2 ZSCAN32 RIF1 PRDX4
AMPH CPNE9 ZNF626 SRI GLOD4 PARVA CA14 SCPEP1 TXNDC12 TRAM2 UBLCP1 SELENOH CUX1 ZNF462 ORC1

Decreased expression (118):
- THRSP (thyroid hormone responsive)
- TRPM2 (transient receptor potential cation channel subfamily M member 2)
- MUC1 (mucin 1, cell surface associated)
- JUN (Jun proto-oncogene, AP-1 transcription factor subunit)
- PGAM2 (phosphoglycerate mutase 2)
- IGFL3 (IGF like family member 3)
- GBA3 (glucosylceramidase beta 3 (gene/pseudogene))
- FOXP2 (forkhead box P2)
- PCDHGB2 (protocadherin gamma subfamily B, 2)
- RPA4 (replication protein A4)
- TBX20 (T-box transcription factor 20)
- F10 (coagulation factor X)
- SERPINE1 (serpin family E member 1)
- THEM6 (thioesterase superfamily member 6)
- ARSI (arylsulfatase family member I)
- TRIM73 (tripartite motif containing 73)
- CPB2 (carboxypeptidase B2)
- MFAP4 (microfibril associated protein 4)
- SCN8A (sodium voltage-gated channel alpha subunit 8)
- DHX30 (DExH-box helicase 30)
- LHX1 (LIM homeobox 1)
- RAB3A (RAB3A, member RAS oncogene family)
- GRM2 (glutamate metabotropic receptor 2)
- LEPR (leptin receptor)
- EIF3CL (eukaryotic translation initiation factor 3 subunit C like)
- PCDHB13 (protocadherin beta 13)
- CXCL16 (C-X-C motif chemokine ligand 16)
- LOC124906010 (uncharacterized LOC124906010)
- TMPRSS3 (transmembrane serine protease 3)
- FBXL22 (F-box and leucine rich repeat protein 22)
- ZNF606 (zinc finger protein 606)
- AMH (anti-Mullerian hormone)
- RHCE (Rh blood group CcEe antigens)
- PKIG (cAMP-dependent protein kinase inhibitor gamma)
- STAT5A (signal transducer and activator of transcription 5A)
- SLC12A3 (solute carrier family 12 member 3)
- PIWIL4 (piwi like RNA-mediated gene silencing 4)
- INKA1 (inka box actin regulator 1)
- PNLDC1 (PARN like ribonuclease domain containing exonuclease 1)
- RFLNB (refilin B)
- KDM3B (lysine demethylase 3B)
- USP34 (ubiquitin specific peptidase 34)
- USP51 (ubiquitin specific peptidase 51)
- NTN4 (netrin 4)
- TMEM248 (transmembrane protein 248)
- BRI3 (brain protein I3)
- DNAAF4 (dynein axonemal assembly factor 4)
- DDX17 (DEAD-box helicase 17)
- KANK4 (KN motif and ankyrin repeat domains 4)
- ADAP2 (ArfGAP with dual PH domains 2)
- LTV1 (LTV1 ribosome biogenesis factor)
- TBCCD1 (TBCC domain containing 1)
- CTSC (cathepsin C)
- AP2M1 (adaptor related protein complex 2 subunit mu 1)
- AIF1 (allograft inflammatory factor 1)
- ZNF706 (zinc finger protein 706)
- PGRMC2 (progesterone receptor membrane component 2)
- PIP5K1A (phosphatidylinositol-4-phosphate 5-kinase type 1 alpha)
- LRFN5 (leucine rich repeat and fibronectin type III domain containing 5)
- ACBD6 (acyl-CoA binding domain containing 6)
- UNC5C (unc-5 netrin receptor C)
- FSCN3 (fascin actin-bundling protein 3)
- BEAN1 (brain expressed associated with NEDD4 1)
- C2orf81 (chromosome 2 open reading frame 81)
- CFD (complement factor D)
- LYAR (Ly1 antibody reactive)
- KLHDC10 (kelch domain containing 10)
- SRSF12 (serine and arginine rich splicing factor 12)
- KCNH2 (potassium voltage-gated channel subfamily H member 2)
- GRIA4 (glutamate ionotropic receptor AMPA type subunit 4)
- ADARB2 (adenosine deaminase RNA specific B2 (inactive))
- AP1M1 (adaptor related protein complex 1 subunit mu 1)
- SLC7A7 (solute carrier family 7 member 7)
- COQ8A (coenzyme Q8A)
- SRRT (serrate, RNA effector molecule)
- HEATR4 (HEAT repeat containing 4)
- PTTG1 (PTTG1 regulator of sister chromatid separation, securin)
- AIM2 (absent in melanoma 2)
- IGSF23 (immunoglobulin superfamily member 23)
- C3orf38 (chromosome 3 open reading frame 38)
- ZNF564 (zinc finger protein 564)
- MOXD1 (monooxygenase DBH like 1)
- CTNNBIP1 (catenin beta interacting protein 1)
- FAM185A (family with sequence similarity 185 member A)
- ZNF784 (zinc finger protein 784)
- C12orf60 (chromosome 12 open reading frame 60)
- KIAA2013 (KIAA2013)
- DUSP14 (dual specificity phosphatase 14)
- ATP8A1 (ATPase phospholipid transporting 8A1)
- GTPBP10 (GTP binding protein 10)
- SLC9C1 (solute carrier family 9 member C1)
- WFDC2 (WAP four-disulfide core domain 2)
- HEPH (hephaestin)
- TSPAN7 (tetraspanin 7)
- KLHL32 (kelch like family member 32)
- SLC8A3 (solute carrier family 8 member A3)
- TRIM68 (tripartite motif containing 68)
- ADAM32 (ADAM metallopeptidase domain 32)
- IL6ST (interleukin 6 cytokine family signal transducer)
- OTUD6B (OTU deubiquitinase 6B)
- FBLN5 (fibulin 5)
- MISP3 (MISP family member 3)
- RHPN1 (rhophilin Rho GTPase binding protein 1)
- BEST1 (bestrophin 1)
- ARMCX6 (armadillo repeat containing X-linked 6)
- ULBP3 (UL16 binding protein 3)
- DPP4 (dipeptidyl peptidase 4)
- GPR37 (G protein-coupled receptor 37)
- RASA2 (RAS p21 protein activator 2)
- AP5B1 (adaptor related protein complex 5 subunit beta 1)
- KIFC3 (kinesin family member C3)
- ZNF514 (zinc finger protein 514)
- CNOT12 (CCR4-NOT transcription complex subunit 12)
- ACCS (1-aminocyclopropane-1-carboxylate synthase homolog (inactive))
- ZNF461 (zinc finger protein 461)
- GNG2 (G protein subunit gamma 2)
- ZMYM6 (zinc finger MYM-type containing 6)
- ME1 (malic enzyme 1)
